Gene set: CPC006 HCT116 6H-teniposide-1.25
Species: Homo sapiens
Database: Enrichr library LINCS L1000 Chem Pert
Set type: genes differentially expressed after treatment with a drug or compound
Resource: https://clue.io/

Up-regulated or higher (117):
- ABLIM1 (actin binding LIM protein 1)
- ACAA2 (acetyl-CoA acyltransferase 2)
- ACKR4 (atypical chemokine receptor 4)
- ACOT9 (acyl-CoA thioesterase 9)
- ADCY2 (adenylate cyclase 2)
- ADCY9 (adenylate cyclase 9)
- ADH5 (alcohol dehydrogenase 5 (class III), chi polypeptide)
- AGAP2 (ArfGAP with GTPase domain, ankyrin repeat and PH domain 2)
- AIRIM (AFG2 interacting ribosome maturation factor)
- AKR1C3 (aldo-keto reductase family 1 member C3)
- ANKRA2 (ankyrin repeat family A member 2)
- ANKRD12 (ankyrin repeat domain 12)
- ANO10 (anoctamin 10)
- AP1M2 (adaptor related protein complex 1 subunit mu 2)
- AP2S1 (adaptor related protein complex 2 subunit sigma 1)
- APMAP (adipocyte plasma membrane associated protein)
- APOE (apolipoprotein E)
- ARID1A (AT-rich interaction domain 1A)
- ARL4A (ARF like GTPase 4A)
- ARL6IP1 (ARL6 interacting reticulophagy regulator 1)
- ASB4 (ankyrin repeat and SOCS box containing 4)
- ASGR2 (asialoglycoprotein receptor 2)
- ATG9A (autophagy related 9A)
- ATP2C1 (ATPase secretory pathway Ca2+ transporting 1)
- ATP5F1D (ATP synthase F1 subunit delta)
- ATXN10 (ataxin 10)
- AVPR2 (arginine vasopressin receptor 2)
- BCLAF1 (BCL2 associated transcription factor 1)
- BGN (biglycan)
- BMP15 (bone morphogenetic protein 15)
- BNC2 (basonuclin zinc finger protein 2)
- C6orf62 (chromosome 6 open reading frame 62)
- CASP1 (caspase 1)
- CCDC22 (CCC complex scaffolding subunit CCDC22)
- CD40 (CD40 molecule)
- CD81 (CD81 molecule)
- CDC14B (cell division cycle 14B)
- CDH8 (cadherin 8)
- CDHR1 (cadherin related family member 1)
- CDK18 (cyclin dependent kinase 18)
- CEP83 (centrosomal protein 83)
- CERS4 (ceramide synthase 4)
- CGA (glycoprotein hormones, alpha polypeptide)
- CHMP7 (charged multivesicular body protein 7)
- CLN3 (CLN3 lysosomal/endosomal transmembrane protein, battenin)
- CLN8 (CLN8 transmembrane ER and ERGIC protein)
- CMAS (cytidine monophosphate N-acetylneuraminic acid synthetase)
- CNOT4 (CCR4-NOT transcription complex subunit 4)
- CPNE3 (copine 3)
- CREB3L1 (cAMP responsive element binding protein 3 like 1)
- CRTAP (cartilage associated protein)
- CYP4A11 (cytochrome P450 family 4 subfamily A member 11)
- CYP4F11 (cytochrome P450 family 4 subfamily F member 11)
- DCAF11 (DDB1 and CUL4 associated factor 11)
- DDB2 (damage specific DNA binding protein 2)
- DGCR6L (DiGeorge syndrome critical region gene 6 like)
- DPM3 (dolichyl-phosphate mannosyltransferase subunit 3, regulatory)
- DPYSL3 (dihydropyrimidinase like 3)
- DR1 (down-regulator of transcription 1)
- ECD (ecdysoneless cell cycle regulator)
- EDEM3 (ER degradation enhancing alpha-mannosidase like protein 3)
- EDNRB (endothelin receptor type B)
- ELAVL1 (ELAV like RNA binding protein 1)
- ELAVL2 (ELAV like RNA binding protein 2)
- ENC1 (ectodermal-neural cortex 1)
- ENPP1 (ectonucleotide pyrophosphatase/phosphodiesterase 1)
- EP300 (EP300 lysine acetyltransferase)
- ERAP1 (endoplasmic reticulum aminopeptidase 1)
- ESR1 (estrogen receptor 1)
- FBXO21 (F-box protein 21)
- FOXC2 (forkhead box C2)
- GDF10 (growth differentiation factor 10)
- GGCX (gamma-glutamyl carboxylase)
- GNAI3 (G protein subunit alpha i3)
- GNG13 (G protein subunit gamma 13)
- GNL3L (G protein nucleolar 3 like)
- HADHA (hydroxyacyl-CoA dehydrogenase trifunctional multienzyme complex subunit alpha)
- HEBP1 (heme binding protein 1)
- HEMK1 (HemK methyltransferase 1, mitochondrial release factors N(5)-glutamine)
- HLF (HLF transcription factor, PAR bZIP family member)
- HLTF (helicase like transcription factor)
- HTR5A (5-hydroxytryptamine receptor 5A)
- HUNK (hormonally up-regulated Neu-associated kinase)
- HUS1 (HUS1 checkpoint clamp component)
- IDH3A (isocitrate dehydrogenase (NAD(+)) 3 catalytic subunit alpha)
- ITGB3BP (integrin subunit beta 3 binding protein)
- KIAA0319 (KIAA0319)
- LIMCH1 (LIM and calponin homology domains 1)
- LOC220594
- MAP2K2 (mitogen-activated protein kinase kinase 2)
- MBNL2 (muscleblind like splicing regulator 2)
- MSX1 (msh homeobox 1)
- MTMR7 (myotubularin related protein 7)
- MYO1F (myosin IF)
- NFIB (nuclear factor I B)
- NOSIP (nitric oxide synthase interacting protein)
- NPR2 (natriuretic peptide receptor 2)
- NR1H2 (nuclear receptor subfamily 1 group H member 2)
- NR3C1 (nuclear receptor subfamily 3 group C member 1)
- NRG1 (neuregulin 1)
- NRXN2 (neurexin 2)
- NUP214 (nucleoporin 214)
- P2RY14 (purinergic receptor P2Y14)
- P2RY2 (purinergic receptor P2Y2)
- P4HTM (prolyl 4-hydroxylase, transmembrane)
- PKP3 (plakophilin 3)
- RBCK1 (RANBP2-type and C3HC4-type zinc finger containing 1)
- REX1BD (required for excision 1-B domain containing)
- RNF167 (ring finger protein 167)
- STOML2 (stomatin like 2)
- STXBP1 (syntaxin binding protein 1)
- SYK (spleen associated tyrosine kinase)
- SYTL2 (synaptotagmin like 2)
- TCERG1 (transcription elongation regulator 1)
- TMEM63A (transmembrane protein 63A)
- UBQLN2 (ubiquilin 2)
- ZNF329 (zinc finger protein 329)

Down-regulated or lower (81):
- ATXN7L1 (ataxin 7 like 1)
- DPF2 (double PHD fingers 2)
- IGHMBP2 (immunoglobulin mu DNA binding protein 2)
- CEND1 (cell cycle exit and neuronal differentiation 1)
- CPPED1 (calcineurin like phosphoesterase domain containing 1)
- PDE4DIP (phosphodiesterase 4D interacting protein)
- PARM1 (prostate androgen-regulated mucin-like protein 1)
- ZNF79 (zinc finger protein 79)
- ZSCAN2 (zinc finger and SCAN domain containing 2)
- RPA1 (replication protein A1)
- PPP2R5B (protein phosphatase 2 regulatory subunit B'beta)
- ARMC8 (armadillo repeat containing 8)
- ADAMTS8 (ADAM metallopeptidase with thrombospondin type 1 motif 8)
- ASPN (asporin)
- ASB1 (ankyrin repeat and SOCS box containing 1)
- LSR (lipolysis stimulated lipoprotein receptor)
- YJU2 (YJU2 splicing factor homolog)
- ARHGDIB (Rho GDP dissociation inhibitor beta)
- COL11A1 (collagen type XI alpha 1 chain)
- CAPRIN1 (cell cycle associated protein 1)
- COL4A6 (collagen type IV alpha 6 chain)
- BBIP1 (BBSome interacting protein 1)
- NIPSNAP1 (nipsnap homolog 1)
- GPR25 (G protein-coupled receptor 25)
- ACTL8 (actin like 8)
- HAVCR1 (hepatitis A virus cellular receptor 1)
- CIC (capicua transcriptional repressor)
- BTN3A1 (butyrophilin subfamily 3 member A1)
- ARHGEF40 (Rho guanine nucleotide exchange factor 40)
- AASS (aminoadipate-semialdehyde synthase)
- ATP5MJ (ATP synthase membrane subunit j)
- EIF4G1 (eukaryotic translation initiation factor 4 gamma 1)
- APPBP2 (amyloid beta precursor protein binding protein 2)
- OXCT1 (3-oxoacid CoA-transferase 1)
- ZNHIT3 (zinc finger HIT-type containing 3)
- CDKL5 (cyclin dependent kinase like 5)
- GPRASP3 (G protein-coupled receptor associated sorting protein family member 3)
- ABCA6 (ATP binding cassette subfamily A member 6)
- BEND5 (BEN domain containing 5)
- COL5A1 (collagen type V alpha 1 chain)
- DTNA (dystrobrevin alpha)
- IGFBP3 (insulin like growth factor binding protein 3)
- CD84 (CD84 molecule)
- PSME2 (proteasome activator subunit 2)
- CENPE (centromere protein E)
- BIN1 (bridging integrator 1)
- FAM50A (family with sequence similarity 50 member A)
- APBB2 (amyloid beta precursor protein binding family B member 2)
- CALML5 (calmodulin like 5)
- DAXX (death domain associated protein)
- CNIH1 (cornichon family member 1)
- BLNK (B cell linker)
- PRUNE1 (prune exopolyphosphatase 1)
- H2AZ2 (H2A.Z variant histone 2)
- ZNHIT6 (zinc finger HIT-type containing 6)
- BLOC1S1 (biogenesis of lysosomal organelles complex 1 subunit 1)
- DDX23 (DEAD-box helicase 23)
- ZNF787 (zinc finger protein 787)
- CNTLN (centlein)
- GTF2A1 (general transcription factor IIA subunit 1)
- LGALS8 (galectin 8)
- REEP4 (receptor accessory protein 4)
- TM4SF1 (transmembrane 4 L six family member 1)
- DDR1 (discoidin domain receptor tyrosine kinase 1)
- CTSL (cathepsin L)
- LINC01565 (long independently transcribed non-coding RNA 1565)
- ITGA2B (integrin subunit alpha 2b)
- ARHGAP25 (Rho GTPase activating protein 25)
- PSMG1 (proteasome assembly chaperone 1)
- C2CD2 (C2 calcium dependent domain containing 2)
- TIMM17B (translocase of inner mitochondrial membrane 17B)
- RREB1 (ras responsive element binding protein 1)
- TBC1D1 (TBC1 domain family member 1)
- EIF2B3 (eukaryotic translation initiation factor 2B subunit gamma)
- CHIC2 (cysteine rich hydrophobic domain 2)
- NPEPL1 (aminopeptidase like 1)
- SOX11 (SRY-box transcription factor 11)
- PSMD10 (proteasome 26S subunit, non-ATPase 10)
- CCL5 (C-C motif chemokine ligand 5)
- FUBP1 (far upstream element binding protein 1)
- HESX1 (HESX homeobox 1)
